Gene list: BRD-K60476892_-666_MCF7_24.0_h_10.0_um
Species: Homo sapiens
Database: Harmonizome dataset LINCS L1000 CMAP Signatures of Differentially Expressed Genes for Small Molecules
Set type: small molecule perturbation
Association: gene-small molecule associations by differential expression of gene following small molecule perturbation
Measurement: gene expression by L1000 assay

Increased expression (139):
1060P11.3, A2M, ABHD4, ADM, ALDH1A3, ALOX5, ANGPTL2, ANXA1, ANXA4, AREG, ARL4C, ASPN, ATF3, BEX4, BGN, BTG2, CA2, CADM1, CALML3, CAMK2N1, CAV1, CAVIN1, CCL5, CD44, CD52,
CDKN1A, CKB, CKM, CLC, COL5A2, COL6A2, COMP, CPA3, CPE, CXCL13, CXCL9, DDIT4, DKK3, DPT, DPYSL3, DUSP4, DUSP6, ECM1, EMP1, EPAS1, FABP4, FGFR3, FLT1, FOS, FOSL1,
FST, G0S2, GADD45A, GNG11, GPR87, GPX1, GSDME, GUSBP11, HBEGF, HCAR3, HLA-A, HLA-B, HLA-C, HLA-DQA1, HLA-F, HOPX, HOXA5, ID1, IDO1, IER5, IGFBP3, IGFBP7, INA, IPO13, ITGA3,
JAG1, KCNJ16, KRT17, KRT5, KRT6A, LAMP3, LGALS1, LRRC15, LYZ, MAFF, MAGEA3, MAGEA6, MMP12, MT1E, MT1F, MT1G, MT1H, MT1M, MT1X, NEB, NT5E, PCSK1N, PHLDA1, PLAU, PLVAP,
PMAIP1, PPOX, PPP1R16B, PTP4A3, RADX, RALGDS, RGCC, RGS5, S100A7, S100A8, SCG2, SDC3, SDC4, SERPINB5, SESN1, SFN, SLC6A8, SNAI2, SOX9, SPARCL1, SULF1, TCEAL9, TFAP2B, TGFA, THBS2,
THY1, TKTL1, TMEM158, TMEM45A, TMSB15A, TPSAB1, TPSB2, TRIB2, TSC22D3, TSPAN7, VAMP1, VEGFA, WDR45, XIST

Decreased expression (128):
ADAMTS1 AGR2 AKAP7 AKR1C1 AKR1C2 AKR1C3 AMD1 ARFGEF1 ARID4B ARL6IP5 ASCC3 AURKA BAZ1A BDH1 BLMH BMPR1A CA12 CASK CCNA2 CCNB2 CCNG1 CD55 CDC123 CDC42 CDK19
CDKN3 CENPA CKS2 CLDN3 CNIH1 CNOT7 CXCL12 DCPH1 DDX10 DLGAP5 DMAC2L DNAJC12 EIF4B ELF1 ELOVL6 ESR1 EVL FOLR1 GABPB1 GATA3 GDI2 GMDS GSPT1 HNRNPDL HOXC6
HSPA8 IMPA2 IRX5 JARID2 KPNA2 KPNB1 LRIG1 LY6E ME1 MEGF9 MELK MLPH MSH6 MUC5B NAP1L1 NBN NCOA3 NHERF1 NOTCH2 NPM1 NPY1R NR2F2 NRIP1 PBK PCLAF
PCMT1 PITRM1 PLAC8 PLCB1 PLK1 PLS1 PPA1 PPP2R2A PRC1 PRKCB PROM1 PRORP PRSS23 PSMA3 RBPMS REV3L RMND1 RPL36AL RPS11 SERPINA3 SHLD2 SIAH2 SLC19A2 SLC35A3 SLC39A6
SLC39A8 SMC4 SPDEF SRP72 TBL1X TCN1 TFAP2C TFF1 TFF3 TIAM1 TIMM9 TM9SF2 TMPO TNC TNFSF10 TOP2A TPD52L1 TRIM37 TUBB TYMS UBE3C UBL3 UGCG VGLL4 WFDC2
XBP1 YWHAE ZMYM2
